LJP009 HCC515 24H-CGP-60474-0.12
Homo sapiens, Enrichr library LINCS L1000 Chem Pert

Set type: genes differentially expressed after treatment with a drug or compound
Resource: https://clue.io/

Up-regulated or higher (90):
ABCC4, ACKR1, ADD3, ALDH1A1, ALDH1A2, ALDH1A3, ALDH3A1, AMFR, ANPEP, APOLD1, AQP1, AQP9, ATXN1, BACE2, BHLHE40, C3orf52, CDH11, CES1, CFD, CFI, CHPT1, CLDN10, COL1A1, CSTA, CTSO,
CYP1B1, DIPK1A, EGR1, EGR2, EGR3, EIF5A, ENPEP, ENPP2, FOSB, FOSL1, FXYD2, GLUL, GOLM1, GRIA2, HBB, HCAR3, HLA-DQA1, HSPB8, ID4, IFITM1, IL1R1, IL6, ITGBL1, KCNE4, KCNJ16,
LYN, MAFB, MAP1B, MSX1, MXI1, MYC, NAV3, NR3C1, NR4A2, NR4A3, NTS, PCBP2, PCCA, PCDH9, PDK4, PDLIM5, PDZK1, PHYH, PLA2G2A, POSTN, PTPRG, RGS5, RPL31, RPS4Y1, SAMD4A,
SELENOP, SLCO1B3, SOX9, SPARCL1, STC1, STC2, TCTN1, TIPARP, TNC, TRBC1, TSPAN5, TXNL4B, WNT5A, XYLT1, ZBTB20

Down-regulated or lower (93):
- POLE2 (DNA polymerase epsilon 2, accessory subunit)
- XIST (X inactive specific transcript)
- TOB1 (transducer of ERBB2, 1)
- SYNCRIP (synaptotagmin binding cytoplasmic RNA interacting protein)
- CD9 (CD9 molecule)
- AURKA (aurora kinase A)
- HLA-DRA (major histocompatibility complex, class II, DR alpha)
- SNRPB (small nuclear ribonucleoprotein polypeptides B and B1)
- XBP1 (X-box binding protein 1)
- FANCI (FA complementation group I)
- SLC16A3 (solute carrier family 16 member 3)
- MKNK2 (MAPK interacting serine/threonine kinase 2)
- CLIC5 (CLIC family member 5)
- SERBP1 (SERPINE1 mRNA binding protein 1)
- LBR (lamin B receptor)
- MARCKS (myristoylated alanine rich protein kinase C substrate)
- GINS1 (GINS complex subunit 1)
- SORL1 (sortilin related receptor 1)
- CD74 (CD74 molecule)
- NEAT1 (nuclear paraspeckle assembly transcript 1)
- IGKV1-5 (immunoglobulin kappa variable 1-5)
- CSTF1 (cleavage stimulation factor subunit 1)
- KRT17 (keratin 17)
- RASSF2 (Ras association domain family member 2)
- HLA-DPA1 (major histocompatibility complex, class II, DP alpha 1)
- NOP56 (NOP56 ribonucleoprotein)
- CRELD2 (CRELD disulfide isomerase 2)
- HEATR1 (HEAT repeat containing 1)
- CD164 (CD164 molecule)
- PTMA (prothymosin alpha)
- IGHM (immunoglobulin heavy constant mu)
- ACSL3 (acyl-CoA synthetase long chain family member 3)
- ITM2C (integral membrane protein 2C)
- JCHAIN (joining chain of multimeric IgA and IgM)
- HSPE1 (heat shock protein family E (Hsp10) member 1)
- NEFH (neurofilament heavy chain)
- CCNB2 (cyclin B2)
- SNX7 (sorting nexin 7)
- CEACAM1 (CEA cell adhesion molecule 1)
- ZIC1 (Zic family zinc finger 1)
- S100A7 (S100 calcium binding protein A7)
- CCT6A (chaperonin containing TCP1 subunit 6A)
- MRPL12 (mitochondrial ribosomal protein L12)
- PSMG1 (proteasome assembly chaperone 1)
- ERAP2 (endoplasmic reticulum aminopeptidase 2)
- ATP1B1 (ATPase Na+/K+ transporting subunit beta 1)
- SEPTIN9 (septin 9)
- CACYBP (calcyclin binding protein)
- HSP90B1 (heat shock protein 90 beta family member 1)
- H2AZ2 (H2A.Z variant histone 2)
- KRT14 (keratin 14)
- GCH1 (GTP cyclohydrolase 1)
- MTSS1 (MTSS I-BAR domain containing 1)
- ELF5 (E74 like ETS transcription factor 5)
- RFC2 (replication factor C subunit 2)
- IGLV2-23 (immunoglobulin lambda variable 2-23)
- HERPUD1 (homocysteine inducible ER protein with ubiquitin like domain 1)
- SLPI (secretory leukocyte peptidase inhibitor)
- RRBP1 (ribosome binding protein 1)
- PCLAF (PCNA clamp associated factor)
- G3BP1 (G3BP stress granule assembly factor 1)
- IGKV4-1 (immunoglobulin kappa variable 4-1)
- PCNA (proliferating cell nuclear antigen)
- TXLNA (taxilin alpha)
- GUSBP11 (GUSB pseudogene 11)
- DDIT4 (DNA damage inducible transcript 4)
- RBM34 (RNA binding motif protein 34)
- PADI2 (peptidyl arginine deiminase 2)
- CASD1 (CAS1 domain sialic acid O acetyltransferase 1)
- CD24 (CD24 molecule)
- TOP2A (DNA topoisomerase II alpha)
- IGL (immunoglobulin lambda locus)
- RGS2 (regulator of G protein signaling 2)
- UGT2B17 (UDP glucuronosyltransferase family 2 member B17)
- GNAS (GNAS complex locus)
- STOM (stomatin)
- RGS1 (regulator of G protein signaling 1)
- MREG (melanoregulin)
- CDC20 (cell division cycle 20)
- CALR (calreticulin)
- H2BC8 (H2B clustered histone 8)
- ST6GAL1 (ST6 beta-galactoside alpha-2,6-sialyltransferase 1)
- DLK1 (delta like non-canonical Notch ligand 1)
- SPARC (secreted protein acidic and cysteine rich)
- PKM (pyruvate kinase M1/2)
- HSPA8 (heat shock protein family A (Hsp70) member 8)
- HSPA5 (heat shock protein family A (Hsp70) member 5)
- MKKS (MKKS centrosomal shuttling protein)
- EEF1D (eukaryotic translation elongation factor 1 delta)
- DEK (DEK proto-oncogene)
- IGLL3P (immunoglobulin lambda like polypeptide 3, pseudogene)
- HSPD1 (heat shock protein family D (Hsp60) member 1)
- IGHD (immunoglobulin heavy constant delta)
